# CPC020 VCAP 24H-BRD-K06750613-10.0

Organism: Homo sapiens
Source: Enrichr library LINCS L1000 Chem Pert
Set type: genes differentially expressed after treatment with a drug or compound
Resource: https://clue.io/

Up-regulated or higher (53):
PLGRKT, C1orf54, EGFR, ACO2, EIF1AX, DLAT, DPY19L1, UBR5, FAM234B, DOCK6, SASH3, CCNA2, EI24, FASTKD2, ITGBL1, LINC00588, AASS, AFF1, BET1, CYREN, AKAP13, TCP11L1, CTSB, ATF2, KAT6A,
HNRNPDL, H2BC8, ALDH6A1, KLHL20, GPER1, SEC61A2, DPYSL3, ADCY3, JPT2, H2BC4, HCK, EEF1E1, KCNK1, USP29, TAX1BP1, CYP2A7P1, PTPN21, ALG12, WNT6, HSPH1, ARF6, CDC45, CNTNAP2, ADRA2B, EDNRB,
EDEM2, PRG4, ATP8A1

Down-regulated or lower (96):
GPX7, HGF, DKFZP547G183, NRIP3, ABCF3, DNPH1, CAT, PAFAH1B3, ATOX1, KCNS3, ATP7A, TENT4A, CD320, ARL6IP4, ACSBG1, BDH2, LHX2, CD8A, TARBP1, INHBE, SMYD3, DUSP3, GABPB1, ARL1, BMP1,
ITCH, ARF1, DPY19L2P2, KRT31, ABHD2, INSIG1, ATP8B4, AGRN, DOK4, SOCS2, RRP8, SPTAN1, IL1B, CNOT4, KIFBP, ATP6V1D, ALDOA, FOLH1, ADRB2, CHRNA5, IKBKB, GATA3, LY75, AMT, H2AC6,
BATF, DSN1, BCL6, ESRRA, CMA1, LAGE3, ALDOB, DNAI2, KNOP1, ATP8B2, DNAJC9, IQGAP1, MSH6, ARL4A, GABRG2, COASY, CACNG1, SERPINA6, EPN2, CPEB1, CRB1, PTPRC, B4GALT7, ADAM20, ADGRE3,
BZW1, AMZ2, FGF2, LDAH, BID, COX7C, IKBKE, ARHGAP26, GNPAT, SINHCAF, GUCY1A2, CDK2, FXYD3, EED, BNC2, AKAP13, EPS8L2, AMD1, DCK, PRKACA, ANKRD12
